# AF-76-AY17_0.1uM

Organism: Homo sapiens
Source: Harmonizome dataset NIBR DRUG-seq U2OS MoA Box Gene Expression Profiles
Set type: drug perturbation
Association: gene-drug perturbation associations by differential expression of gene following drug perturbation
Measurement: gene expression by RNA-seq

Dose=0.1uM, (1S,3aS,3bS,5aR,9aR,9bS,11aS)-N-(2-cyanopropan-2-yl)-9a,11a-dimethyl-7-oxo-1,2,3,3a,3b,4,5,5a,6,9b,10,11-dodecahydroindeno[5,4-f]quinoline-1-carboxamide, Steroid 5alpha-Reductase Inhibitors targeting SRD5A1, SRD5A2 (Novartis, 9821402)

Increased expression (54):
RPL23, RPL31, RPL35, SNRPD2, YBX1, MT1E, RPL19, PSME2, RPS13, YWHAB, PPIA, MDH2, TUBA1B, FAU, RPS10, UFD1, COX7C, NDUFB2, PSMA7, RSL24D1, TUBA1C, NDUFA6, PFDN2, GGT1, VIM,
SLIRP, COX4I1, ATP5MG, PSMB4, MGST2, RPS29, CCNB1, KPNA2, DMAC1, COX5A, DBI, NQO1, ATP5F1A, NDUFB11, GSTO1, BOLA2B, MRPL51, ANXA2, RPS27A, RPL27A, TMA7, MRPS21, S100A11, CKS2, UBC,
RPS24, PFDN5, NDUFB9, RNASE1

Decreased expression (34):
UBL4A ELAVL1 KRT75 FDXR GRN DOCK6 DNAJC5 PPP2R1A DCPS FKBP4 ESYT1 LRPAP1 POLR1A UBR1 PKM ATP6V0C SERPINH1 ITGA5 FASN NFYC VPS72 FBLN1 REXO2 HLA-B ARHGDIA
SPTAN1 EDARADD VDAC2 GAA HDAC1 CHST14 SAFB PSMF1 TRIM47

Link: https://pubchem.ncbi.nlm.nih.gov/compound/9821402
